CPC005 MCF7 6H-thioridazine hydrochloride-10.0
Homo sapiens, Enrichr library LINCS L1000 Chem Pert

Set type: genes differentially expressed after treatment with a drug or compound
Resource: https://clue.io/

Up-regulated or higher (46):
JPT2, NAXD, CHRDL1, ENSA, BHLHE40, DENR, ING1, IGFBP1, CLEC4A, ADH5, CAPN10, API5, ADCY9, NOTCH1, ITGB5, RRN3, CASKIN2, EP400, CRISP1, CIZ1, AP1M2, CCDC91, RASGRF1, CLPX, COL1A1,
DSG2, CGREF1, HLTF, CDHR1, CBFA2T2, BBS4, CDC14B, ASPH, DHRS9, CEP68, INF2, AMT, CROCC, BATF, C6orf47, CLTA, GRID2, AMZ2, CARMIL1, GMNN, CLU

Down-regulated or lower (7):
APBB2, ATP6V0A1, FRMPD4, ICAM3, LPGAT1, PTPRK, WASHC3
